Gene set: Aspirin_NCI-H2030
Species: Homo sapiens
Database: Harmonizome dataset Tahoe Therapeutics Tahoe 100M Perturbation Atlas
Description: Aspirin perturbation in NCI-H2030 cell line (Tahoe Therapeutics)
Set type: drug perturbation
Association: gene-drug perturbation associations by differential expression of gene following drug perturbation
Measurement: gene expression by RNA-seq

Increased expression (100):
FTH1, VIM, ERO1A, P4HB, HSP90AA1, POTEF, IGFBP3, THSD4, PYGL, PITPNC1, UBASH3B, DOCK4, LDHA, FLNB, MCL1, CMIP, EEF2, COPA, IGF2, BASP1, DYNC1H1, GPRC5A, HDAC9, TPM4, SHANK2,
UTRN, SVIL, LOC102724023, AKAP12, SAMD4A, RHOA, MAML3, CITED2, TMSB10, ACTG1, ROBO2, AHNAK, MTHFD1L, RPLP0, AGAP1, KCNMA1, EGFR, EXT1, NHS, PTPRJ, PABPC1, EGR1, S100A6, BHLHE40, FOS,
ANGPTL4, NEDD4L, IGFBP4, ARHGAP26, CUX1, RERE, RAD51B, PRR16, HMGA2, ERBIN, ENO1, IL6, SERPINE2, HERC4, CYP1B1, VCL, FMNL2, NF1, ZC3HAV1, HLA-B, HLA-A, FOXP1, CALR, ASAP1, EIF4G3,
ARF4, KYNU, NEBL, PTPN14, INPP4B, SLC25A37, ASH1L, HNRNPC, ARHGEF28, MYO1E, AK1, SOX4, RPS4Y1, EHBP1, DOCK5, SLC4A7, TPI1, SUPT3H, THBS1, SMOC1, SFTPA2, NDRG1, JUN, JUP, PHLDB2

Decreased expression (100):
PM20D1 MT2A GRAMD1B PDE4D RPS2 TFPI2 TXNRD1 ITGB1 RTN4 RPL19 RPS12 TM4SF1 LANCL1 ZFAND3 YBX3 RBM39 FTL AP2B1 KIF5B CALM2 WWOX MIS18BP1 PFDN2 RPLP1 EIF3H
HNRNPA2B1 WDR43 NPM1 UBR5 MAP1LC3B NR4A2 RAD21 ZNF292 USP3 KTN1 EIF1 CYRIB QKI CFLAR PSMD14 NAMPT DENND4A RPS21 DHX9 TRA2B HNRNPU HIF1A BCLAF1 PPP2R2A SLC2A3
BIRC2 TOP2A GOLT1B RPS8 SEMA3C CLTC PTP4A1 YWHAZ OLA1 RPS25 CAMTA1 RPS6 TFPI IER3 RPL5 CNOT6L SPAG9 PTMA ADAM17 MEMO1 NRIP1 RPL7 VAPA RHEB PNISR
FAM168B TPD52 WTAP NUP153 NAP1L1 HSP90B1 TAF1D RPL17-C18orf32 TNPO1 RICTOR DHX15 RBM33 RFWD3 PAPOLA RPL36 ETS1 RPL26 RPL12 EIF5B NOP58 PNN POU2F1 NCKAP1 SP3 JAK1
